Set: Transient Tt-Seq Brd4-Nut Recovery GSE133164 3
Species: Mus musculus
Database: Enrichr library RNAseq Automatic GEO Signatures Mouse
Study: GSE133164
Set type: genes differentially expressed between conditions of a GEO RNA-seq study

Up-regulated or higher (250):
5031439G07Rik, 9330159F19Rik, Abhd17a, Acaa1b, Acta2, Actc1, Adam12, Adgrl1, Adgrl3, Adk, Agrn, Ak4, Akt1s1, Aldh16a1, Aldoa, Aldoart2, Ap2s1, Ark2c, Arl3, Arrb2, Arsb, Aspscr1, Astn2, Atf6b, Atp5f1c,
Atp6v0d2, B3galnt2, Bax, Bckdk, Birc3, Bnip3l-ps, Btbd1, Btbd2, Cacna1b, Carm1, Caskin1, Cd300lf, Cd3d, Cd81, Cdc27, Cdh24, Cdh3, Cdk15, Cdk2ap1, Chpf, Chrnb3, Ckap4, Col6a2, Cotl1, Cox5a,
Crtap, Csnk1g2, Ctxn1, Dazap1, Dclk2, Dcstamp, Deptor, Desi1, Dlg4, Dph6, Eef1a2, Elavl4, Epb41l1, Exd1, Fads2, Fam171a2, Fam43b, Fbll1, Fbn1, Fezf1, Fgf10, Foxc1, Garem2, Gfra1, Ghdc,
Glrx5, GM10203, Gm11893, Gm12722, Gm12816, Gm13182, Gm13340, Gm13517, Gm14293, Gm15427, Gm16399, Gm2423, Gm38393, Gm4202, Gm4760, Gm4887, Gm8498, Gm8534, Gm9403, Gmcl1, Gnaq, Gnas, Gnb2, Gpc6, Gpr153,
Gprin1, Grina, Grip2, Gsr, H2-T25, H3f3a, Hdgf, Hmga1, Hoxb3, Hsf1, Idh2, Ifitm1, Igfbp4, Igsf11, Inpp5a, Itk, Itm2b, Bri3, Kat6b, Kcnh7, Kcnma1, Kdelr2, Kif1a, Kif26b, Kiss1r,
Kremen1, Lad1, Laptm4b, Lrrc7, Lsm4, Ltbp3, Ltbp4, Maf1, Map2k2, Map4k2, Mapk3, Ebf3, Maz, Metrn, Mex3d, Micall1, Mta1, Mtss2, Myo3b, Ncln, Nipal3, Nlgn2, Nme4, Notch3, Nup210,
Nxn, Olfml3, Orai2, Pacs2, Paqr9, Pax6, Pcbp4, Pde3a, Pfn1, Pgam1-ps2, Pik3r2, Pla2r1, Plcd3, Plxnb1, Polr2e, Pou3f4, Ppp1cb, Ppp1r14b, Prkaca, Psip1, Psma7, Ptges3, Ptms, Ptprr, Rab11fip3,
Rab1b, Rabl6, Ranbp1, Rasgrf1, Rcc2, Reep2, Rnf187, Rnf208, Rnpepl1, Rnps1-ps, RP23-144N15.3, Rph3a, Rpl13a, Rpl19-ps11, Rpl36-ps2, Rps15, Samd1, Sbf1, Scaf1, Scx, Sdf4, Sema6d, Sfta2, Sh3bgr, Sh3yl1,
Shisa3, Shroom4, Sipa1l1, Slc12a1, Slc25a1, Slc25a11, Slc25a23, Slc35f5, Slc44a1, Slco2a1, Sorbs3, Sox1, Sptbn4, Srm, Ssbp4, Stard10, Steep1, Stox2, Stt3b, Stum, Stxbp2, Sumo3, Taldo1, Tcf3, Tcp11l2,
Tecr, Tex51, Tgfb1, Thoc7, Tmem229b, Tmem238, Tnfrsf11a, Tnrc18, Top2b, Trim12c, Trim2, Tsen34, Ttyh3, Ubb, Ube4b, Usf2, Vegfb, Vmn1r-ps135, Vmn1r-ps97, Xkrx, Ywhaq-ps3, Zdhhc8, Zfp536, Zfp580, Zfp791

Down-regulated or lower (250):
Abhd17b, Acox3, Acvr2a, Adnp, Aftph, Akirin2, Ammecr1l, Arglu1, Arhgap21, Arid4b, Armc8, Atf4, Atg101, BC037034, Brd1, Brd2, Brix1, Btg1, Cage1, Cbll1, Cbx4, Ccnl1, Ccnt1, Ccnt2, Cdk17,
Cep350, Chd2, Chd7, Cks2, Clk1, Clp1, Cnot2, Cnot4, Cntn1, Cox6c2, Crebzf, Crkl, Ctcf, D5Ertd579e, Dcbld2, Ddx5, Dgcr8, Dmtf1, Dnaja1, Dusp5, Dyrk1a, E2f3, Efnb2, Egr1, Eif1,
Eif4a2, Eif4enif1, Eif5, Eml5, Emsy, Fbxo30, Fbxo38, Fbxw7, Fem1b, Fip1l1, Fnbp4, Foxj3, Frs2, Fubp1, Gadd45a, Ggnbp2, Gm14686, Gm15801, GM20721, Gm37486, Gm8783, Gpbp1, H2ac1, H2af-ps2, H2bc14,
H2bc18, H2bc27, H2bc3, H2bc7, H2bc9, H3c3, H4c17, H4c4, Hapstr1, Haus8, Herpud1, Hes1, Hmgxb4, Hnrnpdl, Hnrnph1, Hspa8, Hspd1-ps3, Htr1d, Ifrd1, Ip6k2, Jmjd1c, Junb, Kansl1, Kansl2, Kat7,
Kbtbd2, Khdc4, Klf10, Kmt2e, Kremen2, Tgs1, Lrig2, Lrrc4, Luc7l3, Luzp1, Map2k4, Map3k12, Mark3, Mat2a, Mb21d2, Mcl1, Mideas, Mier3, Msl2, Mtf1, N4bp2l2, Naa30, Nab2, Ndel1, Nfkbia,
Nkrf, Nktr, Nlk, Nufip2, Otud4, Pank1, Pank2, Paxbp1, Pcf11, Pdp1, Phf12, Phlda3, Plagl2, Plekhf2, Plekhg3, Plk2, Pnn, Pnrc2, Ppig, Ppp1r10, Ppp1r15b, Ppp1r18, Ppp4r3a, Pprc1, Prpf3,
Prpf38b, Prpf39, Psma4, Pum1, Rab14, Rabggtb, Ranbp6, Rap2b, Rapgef2, Rbbp6, Rbm12b1, Rbm15, Rbm39, Rbm5, Rev1, Rfx7, Rimbp2, Rlf, Rnd3, Rnf111, Rnf145, Rnf34, Rnf4, Rpl5, Rsf1,
Rsrc2, Sack1d, Scaf4, Schip1, Scn8a, Setd1a, Setd2, Setd5, Sfswap, Siah1a, Sirt1, Slbp, Slc20a1, Slc25a25, Slc38a2, Slc5a3, Slc9b2, Sltm, Smad7, Smcr8, Smg1, Smg8, Snrk, Son, Srek1,
Srsf3, Srsf4, Tcerg1, Tent4b, Tes, Tlk2, Tmem60, Tnfaip3, Tnrc6a, Tob1, Topors, Tpm3, Tra2a, Trib1, Trim56, Tsc22d2, Usp38, Vcpip1, Vezf1, Wac, Wapl, Wee1, Wtap, Ythdc1, Ythdf2,
Ythdf3, Zbed6, Zbtb26, Zc3h15, Zcchc3, Zfand5, Zfc3h1, Zfp14, Zfp142, Zfp273, Zfp281, Zfp292, Zfp329, Zfp410, Zfp451, Zfp493, Zfp574, Zfp592, Zfp654, Zfp687, Zfp712, Zfp746, Zfp800, Zkscan8, Znfx1
